Organism: Homo sapiens
Source: Harmonizome dataset LINCS L1000 CMAP Signatures of Differentially Expressed Genes for Small Molecules
Set type: small molecule perturbation
Association: gene-small molecule associations by differential expression of gene following small molecule perturbation
Measurement: gene expression by L1000 assay

Increased expression (19):
- 1060P11.3
- CAV1 (caveolin 1)
- CERS6 (ceramide synthase 6)
- CRIM1 (cysteine rich transmembrane BMP regulator 1)
- EREG (epiregulin)
- F13A1 (coagulation factor XIII A chain)
- FOSL1 (FOS like 1, AP-1 transcription factor subunit)
- H1-2 (H1.2 linker histone, cluster member)
- H2AC6 (H2A clustered histone 6)
- HMOX1 (heme oxygenase 1)
- ID1 (inhibitor of DNA binding 1)
- LAMP1 (lysosome associated membrane protein 1)
- MEF2C (myocyte enhancer factor 2C)
- MIR22HG (MIR22 host gene)
- RAP1GAP (RAP1 GTPase activating protein)
- SLC2A6 (solute carrier family 2 member 6)
- SORL1 (sortilin related receptor 1)
- TIPARP (TCDD inducible poly(ADP-ribose) polymerase)
- TUBB2A (tubulin beta 2A class IIa)

Decreased expression (22):
LYZ, TOP2A, NME4, FANCI, PCLAF, RFC3, TFPI2, H2AX, EIF1AY, MAD2L1, KIF2C, EED, MKI67, FOXG1, CDK1, DNAJB1, BNIP3, MELK, UBE2C, UBE2A, RRM1, SMC2

Gene list: BRD-K95655893_VEGF Receptor 3 Kinase Inhibitor, MAZ51_MCF7_24.0_h_10.0_um
